Organism: Homo sapiens
Source: Enrichr library LINCS L1000 Chem Pert Consensus Sigs
Set type: genes differentially expressed after treatment with a drug or compound
Resource: https://maayanlab.cloud/sigcom-lincs/#/Download

Up-regulated or higher (247):
OXA1L, WDFY3, AHNAK2, ANPEP, MT1E, AREL1, KRT6A, USP7, PPP2R5E, LRRC17, ACOX3, ZCCHC2, NOTCH2, SLC34A2, MAFB, PLK2, OPN3, TACC3, RNH1, ST6GAL1, BASP1, ATG7, SEC16A, NFAT5, TECPR2,
SRGN, RPS6KC1, SIK1, WDR7, TYMS, AQP3, NETO2, CHST15, SRPK2, ARHGDIB, SIX1, BCAR3, COLEC12, PPIF, WASF1, SOBP, MTA1, SERHL2, PRKAR2A, NBPF10, MUC16, LYPD1, PKM, EXT1, PON2,
PCNA, MPZL2, MYLK, NCAPH, KAZN, NUAK1, PLTP, NOTCH2NLA, CELSR1, PRKAR2B, RIN2, PLAT, KRT17, PDE4A, C5AR1, PSMD2, SERPINE2, NNMT, FABP4, NEK2, TRRAP, CTNNAL1, FABP5, TLE4, RHOB,
FSD1, ZNF189, TAGLN, EPN2, MARCKSL1, SH2B2, CCNE2, ZWINT, TMEM165, ENC1, ZNF512B, AP1G1, COL6A3, PIP, DST, CYP4B1, CDK1, CROT, CD93, JADE3, SACS, TMEM100, RBM15B, SLC39A8, SLC22A4,
TOP2A, LIMA1, ABCA1, BTG2, ELK3, CENPU, GALNT14, PPP4R1, MUC4, DOCK4, PLIN3, DTL, VWF, KRT15, TXNDC9, KLHL2, F3, FAH, HHEX, PTPRE, FOSL2, KRT5, SPAG6, ZW10, CA2,
GNE, PPP2R1B, MAGEB2, GPD1L, PEG10, EFNB2, FBXL7, MAF, DHRS2, COG2, PTPRG, SPP1, PCLAF, PLCB1, CLCA2, STATH, SLC25A13, ZEB1, TSPAN5, INPP5A, UBE3B, TGM2, GPX1, CLDN10, TOP2B,
CHST1, NOL3, CDC20, TLE1, CEBPA, SNRPB, F13A1, NR4A2, LAMA4, FAM3C, C2CD2, ELOVL2, MYOF, CHL1, ACSL1, MUC5B, TBC1D9, CDC25A, RRBP1, HBB, NBEA, KHDRBS3, TNC, TBL1X, M6PR,
KRT7, PAEP, AKR1B1, MTHFD1, MB, RRP12, PSMD3, ADAM19, NAV3, CDS1, TRIM29, IFRD2, TUBB3, NR2F1, CD70, UPK1B, FGFR3, NLRP2, TRIB2, TRIP13, FN1, SYNJ2, ASRGL1, NPAS2, PALMD,
EPHB2, RAPGEF2, HMGB3, SGK1, CD40, CAMK2N1, KRT18, PSMB3, TSPAN12, GRWD1, ADARB1, TBC1D12, PAFAH1B1, FHOD1, ATP10D, NQO1, DLD, ABCC5, UCP2, TUBB4B, SPHK1, PRPF4, DACH1, FSCN1, NT5DC2,
UBAP2, HOMER3, SUPV3L1, HMG20B, CDH2, SMAD1, ST3GAL5, MARCKS, FEN1, PARP2, BTBD3, SPON1, NEDD4L, MSLN, NACC2, OXTR, TBX3, SMARCD3, ADAM9, DOCK9, NEFH, RRM2

Down-regulated or lower (239):
ANXA10, CEACAM6, PEBP1, APOD, ATP2B4, FAM162A, RBM34, DCN, GDF15, DUSP22, ZFP36L2, CFB, KRT19, POLR2I, ITPR3, CEP57, GPX2, CD200, TXNIP, TFF2, TMEM176A, RFNG, ZDHHC6, PDE4DIP, ANGPT1,
LGALS4, EIF3E, SLC22A3, SULT1A1, LDLR, MMP7, STC2, CDH1, F5, VNN1, DDIT4, CALCA, PLA1A, BCL11B, PIK3CA, RPS26, MX1, HMBOX1, GADD45A, ARHGAP15, LPIN1, KLK12, ABCC4, PRSS8, DHRS7,
DDIT3, TRIB3, SH3BGRL, LTBP4, PCP4, INHBE, GPM6B, CNBP, IL13RA2, SORBS3, AOC1, LCK, GULP1, CALML4, ARTN, SLC27A2, GCH1, ITM2A, ZNF589, CCL19, SERPINB1, CACNA1A, TNFRSF11B, SRC, CYFIP2,
EIF4EBP1, EPS8L3, RPS27L, USP18, DIAPH2, CAPN6, IL7R, SLC39A4, SLC3A2, CXCL14, SLC39A14, PLAAT3, RRS1, RUFY1, DSP, IKZF1, SPINK1, PSAT1, PLOD2, CYB561, TM4SF20, TNFSF13, PRELP, ASS1, ATF4,
E2F5, KCNE4, HDAC9, COMP, CEMIP, ADAMTS2, SERPINA3, IFI27, CEACAM5, CST1, LTB, RNF128, PDPN, DPEP1, ZIC1, SHMT2, S100A7, CEACAM1, CXCL9, TBCB, ISG15, JMJD6, CEBPG, FRZB, MBNL2,
CDKN1A, CXCL13, CDIPT, HSPB8, TM4SF4, PHGDH, ITGA2B, NUPR1, CNPY3, PRSS3, KRT20, SPINT2, THBS4, CLTB, FRS2, CDC45, SCUBE2, NRN1, CXCL3, MOXD1, CALML3, SLC43A1, TSPAN31, PPA1, SH3YL1,
SCNN1A, PYCARD, ZFAND1, LMO4, SULF1, NDUFS4, FAXDC2, HPGD, OLFM4, SULT1C2, ESRP1, FAM117A, ISCU, STK26, CHRDL1, VIL1, HEPH, BIRC7, CIAO3, SCML1, SLC1A4, TSC22D3, TENT5A, MMP3, ISG20,
SLC67A1, XPOT, SEC62, PAM, VEGFA, CXCL12, ASCL1, DDR2, PDLIM1, CHAC1, TCEAL2, ANK2, CLIC4, COX7C, SELE, PRUNE2, DKK1, TPSAB1, STC1, TRMT11, IFI44L, MIA, CDH19, PXMP2, CHI3L2,
ASNS, IL2RG, ADRA2A, CXCL5, EPCAM, RAB25, TBCD, SPINT1, ZMAT3, BTG1, KYAT3, CHPF, TUBB2B, RETREG1, MYB, CCL20, TSPAN8, DENND2D, WFDC1, CALB1, MBP, SLC1A1, ERAP2, KCNK5, CXCL11,
PTP4A3, TECR, SARAF, NRCAM, ACSL5, OLFML3, CLDN1, PKP2, NCK1, RSL24D1, MUC13, LRRFIP1, OAS1, CD2

Set: AG-370
